# TP63 OE HUMAN GSE20286 CREEDSID GENE 2455 UP

Organism: Homo sapiens
Source: ChEA3 benchmark signatures
Content: genes that go up after a single transcription factor is knocked out, knocked down or overexpressed (GEO study)

Genes (361):
ABAT, ABCG2, ACAT2, ACLY, ADAMTS1, ADM, ADRB2, AKAP12, AKR1B10, ALDH1A3, ALDH7A1, ALDOC, ANGPTL4, ANOS1, ANXA8, APOBEC3B, AQP3, ARHGDIB, ARHGEF3, ATP2B4, B3GNT2, BAG3, BBOX1, BCL2A1, BDKRB1,
BDNF, BHLHE40, BPGM, BST2, BTG2, C1S, CA12, CA2, CABYR, CASP7, CCL3, CCL4, CCN1, CD1D, CD24, CD70, CD82, CDH3, CDKN1A, CEACAM1, CELSR2, CEMIP, CEMIP2, CES2, CFLAR,
CHST2, CLDN1, CLEC2B, CLIC3, CLU, CNN2, COL2A1, COL7A1, COMMD9, CORO2B, CPE, CRABP2, CRCT1, CRIP2, CRYAB, CSF2, CSRP1, CSRP2, CST3, CST6, CTSC, CXCL1, CXCL14, CXCL2, CXCL3,
CXCL8, CYB5R1, CYB5R2, DAPK3, DDR1, DDX60, DHRS1, DKK1, DNAJB2, DRAM1, DUSP11, EBI3, EFNA1, EGR2, EGR3, EHF, ENTPD3, ESYT1, FDPS, FDXR, FEZ1, FGFBP1, FN1, FOLR3, FST,
FSTL1, FXYD3, GAA, GBP1, GJB5, GLS2, GLTP, GNA15, GNG11, GPD1L, GPR137B, GPRC5A, GPX2, GRAMD2B, GRN, GSTT2, H1-2, H2AC19, H2BC12, H2BC12L, H2BC4, H2BC5, H2BC7, H2BC9, HAGH,
HCAR3, HCP5, HERC6, HLA-B, HLA-C, HMGCS1, HOMER3, HSD17B1, HSD17B2, HSPA1A, HSPA1B, HSPA2, HSPB1, ICAM1, ICAM3, ID2, ID3, IDI1, IFI27, IFI35, IFI44, IFI44L, IFI6, IFIT1, IFITM1,
IGFBP3, IL1B, IL1R2, IL1RN, IL32, IL36G, INHBA, INSIG1, IRF6, IRF7, IRF9, ISG15, ITGB6, ITPKC, IVL, JUP, KCNJ15, KCTD12, KDELR3, KIZ, KLHL21, KLK10, KRT14, KRT16, KRT23,
KRT34, KRT6B, LAMC2, LAMP3, LBH, LCN2, LHFPL6, LIPG, LRRC49, LUZP1, LYPD3, MAFB, MAFF, MAGED2, MAP3K7CL, MAP3K8, MAPK13, MAPKBP1, MARK4, MFAP5, MICB, MMP1, MMP10, MMP9, MPZL2,
MREG, MRPL49, MSRB1, MVD, MVP, MX1, MYD88, MYL9, NADSYN1, NAGK, NAT1, NDRG1, NLRP3, NRCAM, NSG1, NTAN1, NUAK2, NUDT11, OAS1, OAS2, OAS3, OLFM4, OR7E14P, ORMDL2, P4HA2,
PAK6, PALMD, PARP12, PDZK1IP1, PEA15, PGBD5, PHLDA3, PI3, PIDD1, PIP4K2C, PLA2G2A, PLAT, PLAU, PLAUR, PLK2, PNMA8A, PNP, PPP2R2B, PROCR, PSG4, PSG6, PSG7, PSMB9, PSTPIP2, PTAFR,
PTGS2, PTHLH, PTPMT1, PTTG3P, PYCARD, RAB11FIP1, RAB38, RABAC1, RAC2, RARRES1, RFTN1, RGS2, RHCG, RHOB, RIGI, RIPK4, RNF128, RNF19B, RP2, RTL8C, S100A12, S100A7, S100A8, S100A9, SAA2,
SAA4, SAMD9, SCG5, SCGB1A1, SERPINA1, SERPINA3, SERPINB13, SERPINB2, SERPINB3, SERPINB4, SERPINB7, SERPINE1, SFN, SH3BGRL3, SH3TC1, SHROOM2, SLC27A6, SLC2A1, SLC31A2, SLC35D1, SLC36A1, SLC46A3, SLC52A1, SLPI, SMTN,
SOBP, SORL1, SOX9, SP110, SPHK1, SPRR1A, SPRR1B, SPRR2B, SRD5A1, ST6GALNAC2, STAP2, SUSD6, TAF13, TAGLN, TAGLN2, TAP1, TAX1BP3, TFPI2, THSD1P1, TINAGL1, TLR2, TM4SF1, TMEM132A, TMEM40, TMEM45A,
TMSB15B, TNFAIP1, TNFAIP3, TNFSF10, TNFSF15, TP53I3, TP73, TPM4, TPST1, TPST2, TRIM21, TRIM22, TRIM5, TUBA1A, TUBA4A, TUBB2A, TUBB3, TUBB4B, TUBB6, UBE2L6, ULBP2, USP18, VAMP8, VGLL3, VNN1,
VSNL1, WDR37, WDR91, WNT4, XDH, ZBED2, ZC3H12A, ZNF324, ZNF365, ZNF750, ZP3
